# Clonidine-6 mg/kg in Water-Rat-Heart-5d

Organism: Rattus norvegicus
Source: Enrichr library DrugMatrix
Set type: genes differentially expressed in rat or human cells and tissues after a compound
Resource: https://ntp.niehs.nih.gov/drugmatrix/

Up-regulated or higher (304):
Abcb6, Abra, Acadvl, Acta1, Acta2, Actn2, Ada, Adamts1, Adamtsl4, Adora3, Adprhl1, Adra1b, Adra2b, Ak3, Alas1, Anxa5, Ap2m1, Apoa1, Apoa2, Apobec1, Araf, Arcn1, Arhgap21, Asic3, Atad1,
Atf3, Atp5f1d, Atp5mc2, Atp5mf, Atp5po, Bach1, Baz1b, Bex3, Bola1, Bsg, Btg2, C10h17orf58, C17h6orf62-ps1, C1h11orf58, C1qa, Capn15, Card19, Casq1, Casq2, Ccr5, Cd36, Cd63, Chchd3, Cisd3, Clic5,
Clu, Cops4, Cops6, Cox17, Cox5a, Cox6a2, Crat, Cryab, Crym, Csrp3, Ctdsp1, Ctsf, Cyb5a, Cycs, Dapk1, Ddc, Decr1, Dennd5a, Depp1, Desi2, Dhrs7c, Dmac1, Dus1l, Dusp11, Dusp2,
Dynll1, Eef2, Eif3h, Eif4a1, Eif5, Etfb, Faap24, Fabp2, Fbxw5, Fgf9, Fhl1, Fmc1, Fos, Foxa3, Fth1, Gabarap, Gatad2b, Gclm, Gda, Ghdc, Glod5, Glul, Gmpr, Gsta2, Gstp1,
Gyg1, Habp4, Hadhb, Hand1, Herpud1, Hfe, Hip1, Hmga2, Hprt1, Hrc, Hrg, Hspa8, Hspb6, Hspb7, Htra3, Id1, Id3, Ifrd1, Inhbe, Isyna1, Itgb1bp2, Ivns1abp, Jam2, Jtb, Jun,
Junb, Kars1, Kcna2, Kcnt1, Khdc4, Klf4, Kmt2b, Lamp1, Lamp2, Lamtor2, Ldaf1, Ldhb, Lgals3, Lhcgr, Lmod2, LOC100125365, Ltap1, Luc7l2, Mag, Map2k5, Map3k12, Mbd3, Mcrip2, Med1, Mfn2,
Mgp, Mif, Mrps5, Mybpc3, Myh9, Myl3, Napg, Naxe, Ndufa10l1, Ndufaf3, Ndufs2, Ndufs6, Nipsnap1, Nlgn2, Nol3, Nomo1, Nop53, Npm1, Nptxr, Nr1d2, Nrbp1, Nrbp2, Nsa2, Obscn, Osgin1,
P2rx2, Pcsk7, Pcyt1a, Pde4dip, Pdk1, Pecr, Penk, Per1, Perp, Pfdn2, Phospho1, Pklr, Pkp2, Pld2, Pln, Plxnb1, Pnpla2, Polr2f, Popdc2, Postn, Ppif, Ppm1a, Ppm1f, Ppp1ca, Ppp1cc,
Ppp2ca, Ppp4r3a, Prap1, Prdx1, Prodh1, Prpsap2, Psma1, Psmd11, Psmd2, Psme1, Ptp4a3, Pts, Rabl6, Rack1, Rangrf, Rapgef5, Rbm39, Rd3l, Retreg1, Retsat, RGD1561181, Rgs2, Rmi1, Rnaset2, Rpl10,
Rpl10a, Rpl12, Rpl21, Rpl32, Rpl35a, Rpl39, Rpl6, Rps10, Rps11, Rps15, Rps17, Rps19, Rps20, Rps3a, Rps5, Rps6, Rps7-ps20, Rpsa, Rtn4, S100a4, S100g, Sars1, Scn7a, Selenow, Septin2,
Serpini2, Sert1, Sertad1, Sgcb, Slain2, Slc12a7, Slc16a1, Slc25a30, Slc25a4, Slc38a2, Slc4a1ap, Smad5, Smim7, Smyd2, Snrnp200, Sod1, Sorbs1, Src, Stx4, Tacr1, Tarbp2, Tbca, Tceal9, Tfam, Tgoln2,
Thbs4, Timm13, Timm23, Tmed2, Tmed9, Tmem50a, Tmod1, Tnf, Tpsb2, Tpt1, Trappc2l, Tsc22d1, Tsen15, Tuba1b, Tubb4b, Ube2b, Unc5a, Uqcc2, Uqcrc2, Uqcrh, Use1, Usp2, Vegfa, Vps4a, Vps51,
Wbp2, Xirp1, Ybx1, Zfp36l1

Down-regulated or lower (295):
Abi3bp, Acaa2, Acad8, Acadl, Acadm, Acads, Acat1, Actr10, Afg3l2, Aifm1, Akt1, Akt2, Alas2, Aldh6a1, Ankrd10, Ankrd13c, Anp32e, Apln, Arf4, Arid2, Arl2bp, Atp1b1, Atp5f1a, Atp5f1c, Atp5mc1,
Atp5mc3, Atp5pb, Atp6v0b, Azi2, Babam2, Bag2, Bckdhb, Bckdk, Bmal1, Bpgm, Btbd1, Bzw2, Ca14, Calm2, Calm3, Cav1, Cavin2, Cavin3, Ccdc141, Ccl2, Ccnd2, Ccng1, Ccni, Cd1d1, Cd74,
Cdc42, Cdkn1a, Cdv3l1, Cidea, Cisd1, Ckap5, Ckm, Clpx, Cnn3, Coa5, Col4a1, Col4a5, Col5a1, Col5a3, Col6a1, Cox14, Cox7b, Cox8b, Cpt1b, Cs, Ctbp1, Ctnnal1, Cul3, Dcn, Ddit4l,
Ddx6, Dhrs11, Dlat, Dnpep, Doc2g, Dram2, Dsp, Dyrk2, Ece1, Echs1, Efr3a, Egln1, Eln, Emc2, Emcn, Fblim1, Fbln5, Fez2, Fgl2, Fh, Fhl2, Gadd45a, Gbe1, Gpc1, Gpx3,
H1f0, Hacd1, Hadh, Hbs1l, Hibadh, Hip1r, Hk1, Hltf, Hnrnpk, Hnrnpm, Hopx, Hsbp1, Hspe1, Htra1, Iars1, Igfbp5, Igfbp6, Immt, Inha, Irf7, Kiaa1191, Klc1, Pnp, Kpna3, Lage3,
Lamb1, Laptm4b, Larp4b, Ldb3, Ldha, Ldhal1, Ldhd, Lmcd1, LOC690109, Lrrc4b, Lrrfip2, Ltbp4, Lynx1, Macrod1, Man1c1, Manbal, Marcks, Mavs, Mcee, Mdh2, Memo1, Mfap5, Micos10, Mims1, Mlip,
Mpc1, Mpnd, Mrfap1, Mrpl16, Mrpl17, Mrpl28, Mrpl41, Mrps16, Mrps25, Mrps30, Mrps33, Mrps7, Mtch2, Mtmr2, Mtx2, Myadm, Nap1l4, Napa, Ndrg4, Ndufa3, Ndufaf8, Ndufb10, Ndufb11, Ndufb5, Ndufs7,
Ndufv2, Nfib, Ngdn, Nid2, Nme2, Nrep, Nudt3, Nudt4, Osbpl9, Pacc1, Pacsin2, Pacsin3, Pcca, Pcsk6, Pdia3, Pgap6, Pgk1, Phb2, Pitpnb, Plcg1, Plec, Plod1, Plpp3, Plpp7, Pmm2,
Pmpca, Ppa1, Ppp1r3c, Ppp2cb, Prph, Psma4, Psma5, Psmb7, Ptpa, Ptpn11, Raly, Rarres2, Rbm18, Rbpms2, Rere, Rexo2, RGD1565889, Rhoc, Rhot1, Rnf7, Rpl23, Rsad2, Rtl8a, Rtn1, S100a16,
Samm50, Sar1b, Sbk1, Scp2, Sdcbp, Sdhb, Selenof, Sf3b2, Sh3bgr, Shisa5, Slc25a3, Sln, Smap2, Smpd1, Snw1, Snx3, Sparc, Sparcl1, Spink8, Srsf5, St3gal6, Stmn1, Sub1, Swi5, Tardbp,
Tcf4, Tcp11l2, Tfrc, Tgm2, Thada, Timm10, Tjp1, Tle5, Tmcc2, Tmem147, Tmem14c, Tmem204, Tmem256, Tmem38a, Tmem50b, Tmem65, Tmod3, Tnfsf12, Tns1, Tomm22, Tpm1, Tpm4, Tppp3, Tprg1l, Trap1,
Trim5, Tsc22d4, Tspan3, Ttn, Txn1, Txnip, Uba2, Ube2f, Ube2z, Ubl3, Ucp2, Usp5, Vdac2, Wdr1, Wdr13, Wsb2, Ywhah, Zeb1, Zfand6, Zfp330
